Organism: Mus musculus
Source: Enrichr library HDSigDB Mouse 2021
Set type: gene signatures collected for Huntington's disease research
Resource: https://www.hdinhd.org/

Genes (1466):
A2m, Aatk, Abca1, Abcb4, Abcc4, Abcd2, Abcg5, Abi3bp, Ablim1, Ablim2, Ablim3, Abo, Abracl, Ace, Acer2, Ache, Ackr4, Acsbg1, Acta2, Actn2, Acvr1c, Acyp2, Adam11, Adam12, Adam17,
Adamts1, Adamts10, Adamts16, Adamts17, Adamts18, Adamts2, Adamts3, Adamts8, Adamtsl1, Adamtsl2, Adamtsl3, Adamtsl4, Adamtsl5, Adap1, Adcy1, Adcy2, Adcy7, Adcy8, Adcy9, Adcyap1, Adgrd1, Adgrf5, Adra1b, Adra1d, Adra2b,
Aebp1, Afap1l2, Agbl1, Agps, Aim2, Airn, Ajap1, Ajm1, Akap7, Aldh1a2, Aldh1a7, Aldh1l1, Aldh4a1, Aldoc, Alk, Alpl, Alx1, Alx3, Alx4, Angpt1, Angpt4, Angptl1, Angptl2, Ank3, Ankfn1,
Ankrd33b, Ankrd34b, Ankrd35, Ankrd45, Ankrd55, Ano2, Ano3, Anxa1, Aopep, Aox1, Apba1, Apbb1ip, Apob, Apod, Aqp1, Arap1, Arc, Arfgef3, Arg1, Arhgap19, Arhgap30, Arhgap36, Arhgap6, Arhgef17, Arhgef33,
Arl4d, Arl6ip1, Arsi, Arsj, Artn, Arx, Asap3, Asb18, Asb2, Ascl1, Asf1a, Asgr1, Asic1, Asic2, Asic4, Aspa, Aspg, Aspm, Asrgl1, Astn2, Atp10b, Atp13a4, Atp13a5, Atp2a1, Aunip,
Aurka, Aurkb, Axl, B3gnt5, B3gnt6, B4galt1, Baiap2l1, Bard1, Barhl1, Batf, Bcan, Bcl11b, Bcl6b, Bdh2, Bdkrb1, Bdnf, Bean1, Bfsp2, Birc5, Bmf, Bmp1, Bmp2, Bmp3, Bpgm, Brca1,
Bst2, Btg2, Bub1, Bub1b, C1qc, C1ql2, C1qtnf2, C1qtnf3, C1qtnf7, C3ar1, Cabp7, Cacna1a, Cacna1h, Cacna2d2, Cacna2d3, Cacnb1, Cacng8, Calb1, Calb2, Calcr, Caln1, Camk2a, Capn5, Card14, Carmn,
Casp12, Casz1, Catsperd, Cav1, Cbfa2t3, Cbln1, Cbln4, Cbr1, Ccbe1, Ccdc177, Ccdc3, Cck, Cckar, Ccn1, Ccn4, Ccna2, Ccnb1, Ccnb1ip1, Ccnb2, Ccnd1, Ccnd2, Cd300a, Cd36, Cd40, Cd55,
Cd82, Cd83, Cd9, Cdc20, Cdc25c, Cdc42bpg, Cdc6, Cdca2, Cdca3, Cdca5, Cdca7, Cdca7l, Cdca8, Cdh18, Cdh19, Cdh3, Cdh5, Cdh9, Cdhr4, Cdk1, Cdk5r2, Cdkn2a, Cdkn2c, Cdkn3, Cdo1,
Cdon, Cdv3, Cel, Celsr1, Cenpf, Cenpm, Cenpq, Cenpw, Cep55, Cercam, Cfap54, Cfhr4, Chaf1b, Chek1, Chmp2b, Chodl, Chrd, Chrdl1, Chrm1, Chrm2, Chrm3, Chrna3, Chrna5, Cilp, Cilp2,
Cited1, Ckap2, Ckap2l, Cks1b, Cks2, Clcn2, Cldn1, Clec1a, Clrn1, Clspn, Clstn1, Clstn2, Clvs2, Cnrip1, Cntn1, Cntn3, Cntn4, Cntnap1, Cntnap3, Cobl, Col11a1, Col12a1, Col14a1, Col15a1, Col18a1,
Col19a1, Col1a1, Col20a1, Col22a1, Col24a1, Col27a1, Col2a1, Col4a3, Col5a1, Col6a2, Col6a5, Col7a1, Col8a1, Col8a2, Col9a1, Col9a2, Colec11, Colgalt2, Corin, Cp, Cpa2, Cpap, Cpeb1, Cped1, Cpm,
Cpne7, Cpne8, Cpz, Cramp1, Creb3l1, Creg2, Crhbp, Crhr1, Crim1, Crip3, Crispld2, Crocc, Crtac1, Crym, Csdc2, Csf2ra, Csgalnact1, Csmd1, Cspg4, Ctnna3, Ctsf, Ctsh, Cttnbp2, Cul9, Cxcl16,
Cxxc1, Cxxc4, Cyp26b1, Cyp27a1, Cyp2s1, Cyp7b1, Daam2, Dact2, Dagla, Dazl, Dbf4, Dbi, Dbx2, Dchs2, Dct, Dctpp1, Ddah1, Ddit4l, Ddr1, Dennd11, Deptor, Des, Dgkb, Dgkg, Dhfr,
Dhh, Dhrs3, Dhx8, Dio3, Disp3, Dkk1, Dkk2, Dlg2, Dlgap1, Dlgap5, Dlk2, Dlx1, Dlx2, Dlx6, Dmgdh, Dmrt3, Dmrta1, Dmrta2, Dmtn, Dnajc9, Dnm1, Dnph1, Dock4, Dock6, Dock8,
Dock9, Dok2, Dok5, Dpf3, Dpp4, Dpt, Dpy19l2, Dpyd, Dpysl4, Dtl, Dusp14, Dusp15, Dusp5, Dusp6, Dut, Dyrk3, Dzank1, Ebf1, Ebf2, Ebf3, Ect2, Eda, Eda2r, Edar, Eef1a1,
Efcab11, Efcab6, Efemp1, Efna3, Egflam, Egr2, Ehhadh, Elapor2, Elfn2, Elovl2, Emb, Emcn, Eme1, Emilin2, Emilin3, Eml6, Emx1, Emx2, Emx2os, Enc1, Eno4, Eomes, Epha10, Epha5, Epha7,
Epha8, Ephx2, Epyc, Erbb3, Ercc6l, Ermn, Esco2, Esm1, Esr1, Esrrb, Etv1, Etv4, Etv5, Eva1a, Eva1c, Evi2a, Exo1, Extl1, Eya4, Ezr, F11r, F13a1, Fabp3, Fam111a, Fam135b,
Fam162b, Fam163b, Fam167a, Fam174b, Fam180a, Fam241a, Fam72a, Fam78a, Fam81a, Fam89a, Fat2, Fbln2, Fbxo32, Fbxo40, Fbxo48, Fbxo5, Fen1, Fer1l6, Fezf1, Fezf2, Fgd3, Fgd5, Fgf1, Fgf10, Fgf12,
Fgf9, Fgfr4, Fgl2, Fhdc1, Fhl2, Fibin, Fignl1, Fignl2, Filip1, Filip1l, Flrt3, Flt1, Flvcr2, Flywch2, Fmnl1, Fmo1, Fmo4, Fmod, Fndc5, Foxb1, Foxc2, Foxd3, Foxf1, Foxg1, Foxj1,
Foxl1, Foxo6, Frat1, Frem1, Frmpd3, Frrs1, Frzb, Fsbp, Fstl4, Fstl5, Fxyd7, Fzd8, Fzd9, Gab3, Gabra1, Gabra2, Gabrb1, Galnt13, Galnt14, Galnt17, Galnt6, Galnt9, Galntl6, Gas2l3, Gask1b,
Gata6, Gbp2b, Gbx1, Gbx2, Gca, Gda, Gdf6, Gdnf, Gfra3, Ggt5, Ghr, Gins1, Gja3, Gjb2, Glb1l2, Gldc, Gli1, Glra1, Gmnn, Gnat1, Gnrh1, Gpat3, Gpc3, Gpc4, Gpc5,
Gpc6, Gpd1, Gpld1, Gpm6a, Gpr146, Gpr157, Gpr158, Gpr17, Gpr22, Gpr4, Gpr61, Gprin1, Greb1, Greb1l, Grem1, Grem2, Grhl3, Grid2, Grin2a, Grin2c, Grin2d, Grk4, Grm1, Grm3, Grm4,
Grm5, Grm8, Gsta13, Gsx1, Gsx2, Gtse1, Gucy1a1, Gucy1b2, H2ac13, H2ac23, H2bc6, H3c13, H3c15, H6pd, Hapln1, Haspin, Hat1, Hck, Hcn1, Helt, Heph, Hey1, Hhip, Hivep2, Hivep3,
Hk2, Hmcn2, Hmgb2, Hmgcs2, Hmgn5, Hmmr, Hopx, Hotair, Hotairm1, Hoxa1, Hoxa10, Hoxa2, Hoxa3, Hoxa4, Hoxa5, Hoxa6, Hoxa7, Hoxb2, Hoxb3, Hoxb4, Hoxb5, Hoxb6, Hoxb7, Hoxb8, Hoxb9,
Hoxc10, Hoxc11, Hoxc12, Hoxc13, Hoxc4, Hoxc5, Hoxc6, Hoxc8, Hoxc9, Hoxd1, Hoxd10, Hoxd11, Hoxd3, Hoxd4, Hoxd8, Hoxd9, Hpgd, Hpse2, Hrc, Hrh3, Hrk, Hrnr, Hrob, Hs3st2, Hs3st3a1,
Hs3st3b1, Hs3st5, Hs6st3, Hsd11b2, Hspb8, Hspg2, Htr1b, Htr1f, Htr3a, Htr4, Htr7, Htra1, Hunk, Hyal1, Ica1l, Id4, Idi1-ps1, Ifit3, Ifitm1, Igf2, Igfbp5, Igfbp7, Ikbke, Il15ra, Il17rb,
Il1rapl2, Il33, Il34, Ina, Inf2, Inka2, Insig1, Insm1, Iqsec3, Irag1, Irs4, Irx2, Irx5, Isl1, Isl2, Islr, Islr2, Ism1, Itga1, Itga10, Itga11, Itga3, Itga6, Itga9, Itgb8,
Itgbl1, Itih3, Jag2, Jakmip3, Jarid2, Jph1, Jph2, Kazald1, Kbtbd6, Kcna2, Kcna4, Kcnab1, Kcne4, Kcnf1, Kcng1, Kcng3, Kcnh1, Kcnh3, Kcnh6, Kcnip3, Kcnj2, Kcnj5, Kcnj6, Kcnj8, Kcnk2,
Kcnk3, Kcnk9, Kcnma1, Kcnmb2, Kcnn4, Kcns3, Kcnt1, Kctd14, Kctd16, Kctd8, Kdr, Kif11, Kif14, Kif20a, Kif22, Kif2c, Kifc2, Kirrel2, Klf5, Klhdc8a, Klhl1, Klhl14, Klhl3, Klhl6, Knstrn,
Kpna2, Kynu, L3mbtl4, Lama3, Lamb2, Lamp5, Lancl3, Lars2, Lat, Layn, Lbx1, Ldha, Lfng, Lgals6, Lgr4, Lgr5, Lhx1, Lhx2, Lhx3, Lhx4, Lhx5, Lhx6, Lhx8, Lhx9, Lin7a,
Lingo1, Lingo2, Lipg, Litaf, Lix1, Llgl2, Lmo1, Lmx1a, Lmx1b, Lnx1, Lrch4, Lrig3, Lrmda, Lrr1, Lrrc18, Lrrc2, Lrrc23, Lrrc38, Lrrk1, Lrtm2, Lsp1, Ltbp1, Ltbp2, Ltbp4, Ltk,
Lvrn, Lynx1, Lyve1, Mab21l1, Mab21l2, Mab21l3, Mad2l1, Maf, Maff, Mageb18, Mamdc2, Mapk4, Marchf1, Marchf11, Marchf4, Masp1, Matk, Matn3, Mb21d2, Mboat1, Mc2r, Mc4r, Mc5r, Mcam, Mcc,
Mcm10, Mcm3, Mcm5, Mctp2, Me3, Mecom, Meg3, Megf6, Meiosin, Meis1, Melk, Meox1, Meox2, Mertk, Met, Mettl21c, Mfap5, Mfhas1, Mfng, Mgat4c, Mgp, Minar1, Mir1197, Mir483, Mir487b,
Mir493, Mir541, Mir654, Mir670hg, Mis18a, Mki67, Mlc1, Mlf1, Mlf2, Mmd2, Mme, Mmp11, Mnd1, Mns1, Mob3b, Mogat2, Mpped1, Mpzl2, Mrc1, Mro, Msrb3, Mst1r, Msx1, Msx2, Mt3,
Mtnr1a, Mtus2, Mxra8, Myb, Mybl2, Mybpc1, Mycn, Myh11, Myl6b, Mylip, Mylk, Myo16, Myo18b, Myocd, Myom1, Myom2, Myrip, Napepld, Ncapg2, Ndc80, Ndp, Neb, Nebl, Nefh, Nefl,
Nefm, Nek2, Nell1, Nell2, Nes, Neurl1b, Neurod2, Neurod6, Neurog1, Neurog2, Ngef, Ngf, Ngfr, Nhlh1, Nhlh2, Nhs, Nim1k, Nipal1, Nipal2, Nkain4, Nkx2-1, Nkx6-1, Nlrp5, Nod2, Notum,
Npas1, Nphs1, Nphs2, Npnt, Npr3, Nptx1, Npy2r, Nr2e1, Nrarp, Nrg2, Nrg3, Nrgn, Nrk, Nrsn2, Nrxn1, Nt5e, Ntm, Ntng1, Ntng2, Ntrk1, Ntrk3, Nuf2, Nusap1, Nwd2, Nxph3,
Nxt1, Obscn, Oca2, Oip5, Olfm3, Olfml2a, Olfml3, Olig1, Olig2, Ooep, Optc, Orc1, Osbpl10, Osbpl6, Otof, Otp, Otud1, Otx1, Otx2, P2ry14, Pabpc1l, Palmd, Pantr1, Papln, Papolb,
Pappa, Paqr6, Parpbp, Pax1, Pax2, Pax3, Pax5, Pax6, Pax7, Pax8, Pax9, Pbk, Pcdha2, Pcdha4b, Pcgf5, Pclaf, Pcna, Pcolce, Pcolce2, Pde1a, Pde8a, Pde8b, Pdgfrl, Pdlim1, Pdzd2,
Pdzd7, Pdzrn4, Penk, Pf4, Pgr, Phf19, Phyhipl, Pi15, Piezo2, Pik3ap1, Pik3r5, Pimreg, Pip5kl1, Pipox, Pitpnm3, Pitx3, Piwil4, Pkd2l1, Pkhd1l1, Pla2g4a, Pla2r1, Plaat3, Plcb1, Plcd1, Plcxd2,
Plcxd3, Pld5, Plec, Plekha4, Plekha6, Plekhg3, Plekhh2, Plod1, Plppr4, Plppr5, Plscr4, Pltp, Plxdc1, Plxdc2, Pm20d1, Pmel, Pmfbp1, Pnma1, Pnma5, Podn, Polr1b, Polr2d, Pon3, Pou3f1, Pou3f3,
Pou4f1, Pou4f2, Ppargc1b, Ppfia4, Ppp1r13b, Ppp1r14bl, Ppp1r16b, Ppp1r1a, Ppp1r1b, Ppp1r3c, Ppp2r2c, Prc1, Prdm13, Prdm16, Prickle1, Prima1, Prkce, Prkg2, Prkn, Procr, Prokr1, Prokr2, Proser2, Prph, Prrx2,
Prss12, Prss35, Prtg, Psat1, Psrc1, Pstpip2, Ptch1, Ptgdr, Ptger3, Ptger4, Ptgfr, Ptgfrn, Ptgs1, Ptgs2, Pth1r, Pthlh, Ptprn, Ptprr, Ptprz1, Pygb, Rab3c, Rab7b, Rad51ap2, Radil, Radx,
Ramp3, Ran, Ranbp1, Rapgef3, Rapgef4, Rapgef5, Rapgefl1, Rarres2, Rasa4, Rasal1, Rasgef1c, Rasgrp1, Rasl11a, Rassf3, Rbfox1, Rbm20, Rbm43, Rcan2, Rec8, Rerg, Ret, Rflnb, Rfx4, Rgcc, Rgmb,
Rgs11, Rgs4, Rgs5, Rhoj, Rimbp2, Rims1, Ripor2, Rit2, Rlbp1, Rnf144b, Rnf152, Rnf181, Rnf207, Rnf220, Rny1, Robo3, Rph3a, Rprm, Rps6kl1, Rragb, Rrm1, Rrm2, Rspo1, Rspo3, Rtkn2,
Rtl4, Rtl5, Rtn4rl2, Runx2, Rwdd3, Rxfp2, Rxfp3, Ryr1, Ryr2, S100a3, S1pr1, S1pr3, Sack1d, Samd3, Sap30, Sat1, Scn10a, Scn11a, Scn2a, Scn5a, Scn9a, Scrt1, Scube1, Scube2, Scx,
Sdk1, Sdk2, Sdsl, Sec14l1, Sec16b, Sec31b, Sel1l3, Selenbp1, Sema3a, Sema3b, Sema3c, Sema3d, Sema3e, Sema5a, Sema6c, Serpind1, Sertm1, Sfrp1, Sgo1, Sh2d5, Shank1, Shc3, Shc4, Shcbp1, Shh,
Shisa2, Shisa3, Shisa8, Shmt1, Sidt1, Sim1, Sipa1l2, Sipa1l3, Six2, Six3, Ska3, Skap1, Skap2, Skor1, Skor2, Slain1, Slc12a5, Slc13a3, Slc14a1, Slc16a1, Slc16a11, Slc17a7, Slc17a8, Slc18a2, Slc18a3,
Slc1a2, Slc1a5, Slc22a3, Slc25a13, Slc25a42, Slc26a7, Slc29a1, Slc30a3, Slc35f1, Slc35f4, Slc35g1, Slc44a5, Slc5a5, Slc5a7, Slc67a1, Slc6a11, Slc6a12, Slc6a13, Slc6a15, Slc6a17, Slc6a2, Slc6a9, Slc8a1, Slc8a2, Slc8b1,
Slco2b1, Slit1, Slit2, Slitrk2, Slitrk6, Smco3, Smim17, Smoc2, Smpd5, Smpdl3b, Sncg, Sned1, Snhg11, Snph, Snta1, Sntb1, Sod3, Sorcs2, Sox1, Sox10, Sox11, Sox2, Sox3, Sox5, Sox6,
Sox9, Sp8, Sp9, Spata25, Spc24, Spc25, Spdl1, Spock1, Spock2, Spock3, Spon1, Spry1, Spry4, Spsb1, Sptb, Sptbn4, Srrm3, Ssc5d, Ssh3, Sstr2, Sstr3, Stab1, Stac, Stac2, Stag3,
Stap2, Stard4, Stc2, Stk32b, Stk33, Ston2, Stra6, Stum, Stxbp5l, Sult1a1, Susd4, Suv39h2, Sv2c, Sybu, Syce2, Sycp2, Syndig1l, Syne3, Syne4, Synm, Synpo2, Sypl2, Syt2, Sytl2, Sytl4,
Sytl5, Tafa1, Tafa4, Tbr1, Tbx15, Tbx18, Tbx2, Tbx20, Tbx3, Tbxa2r, Tbxas1, Tcea3, Tcerg1l, Tcf15, Tek, Tekt1, Tent5a, Tex15, Tex30, Tfap2a, Tfap2c, Tfap2d, Tgfb2, Thbd, Thsd4,
Thsd7a, Thy1, Tiam2, Tjp3, Tk1, Tle6, Tlx3, Tm4sf1, Tmc3, Tmeff2, Tmem108, Tmem117, Tmem119, Tmem132e, Tmem145, Tmem150a, Tmem163, Tmem238, Tmem255a, Tmem266, Tmem51, Tmem63c, Tmem74, Tmem97, Tmem98,
Tmod1, Tmtc1, Tmtc2, Tnfaip6, Tnfrsf11b, Tnfrsf12a, Tnfrsf1b, Tnfrsf25, Tnmd, Tnni1, Tnxb, Top2a, Tor3a, Traf1, Traf3ip2, Trhde, Trim47, Trim59, Trim63, Trim9, Trip13, Trmt9b, Trpa1, Trpc4, Trpc5,
Trpm5, Trpm6, Tshr, Tshz1, Tshz2, Tshz3, Tspan17, Ttc6, Tuba1b, Tunar, Twist2, Tyms, Ubap1l, Ube2c, Ube2ql1, Ubl4b, Uhrf1, Unc13c, Unc13d, Uncx, Ung, Usp1, Usp44, Vamp5, Vav3,
Vax1, Veph1, Vgll3, Vill, Vipr1, Vipr2, Vsir, Vsnl1, Vstm2b, Vstm2l, Vstm4, Vstm5, Vsx2, Vwa5b1, Vwa5b2, Vwc2l, Wee1, Wfdc2, Wipf3, Wnk4, Wnt11, Wnt3, Wnt3a, Wnt4, Wnt5b,
Wnt6, Wnt7a, Wnt8b, Xk, Xpnpep2, Xylt1, Zbtb18, Zbtb46, Zbtb7c, Zcwpw2, Zfr, Zfyve28, Zkscan2, Zmat4, Zmynd15, Zpld1

Gene list: Genes Changed In Brain Vs Spinal Cord Derived OPCs From E13.5 Mouse Embryos PMID30078729
Study: PMID:30078729
